Organism: Homo sapiens
Source: Enrichr library RNAseq Automatic GEO Signatures Human
Set type: genes differentially expressed between conditions of a GEO RNA-seq study

Up-regulated or higher (250):
AAMDC, AAMP, ABAT, ABHD4, ACSS2, ACTR3B, ADAM15, ADARB1, ADGRB2, AGFG2, AIG1, ALAD, ANKRD13B, ANKRD42, APAF1, ARHGEF3, ARID3B, ASAP3, ASMTL, ATP6V0A1, ATP6V0D1, ATP6V1C1, ATP7B, ATP8B2, B3GNT4,
BCL2L11, BLCAP, BLVRB, BMP6, BNIP3L, BSCL2, CALR, CAMK2G, CASKIN2, CBX8, CCDC184, CCDC28A, CDC37, CDC42EP2, CDC42EP3, CDKN1A, CDKN2B, CDKN2D, CELSR3, CETN2, CHMP1B, CHST11, CLIP2, CLSTN3, CNOT12,
CORO2A, CPNE3, CRY2, CTNS, CTSA, CTTNBP2NL, CXXC1, CYB5R1, CYP46A1, DACT3, DBNL, DDAH2, DHCR7, DNAJB11, DPF3, DRC10, DYRK3, EFNA3, EGR2, EIF4EBP2, ELOF1, ERCC2, ESAM, FBXL20, FGFRL1,
FLNA, FNBP1L, FUCA1, GADD45B, GALE, GCDH, GIPC1, GLCE, GLDC, GM2A, GNG7, GPC2, GPR155, GRN, GSKIP, GTF2B, H1-0, HECTD3, HHEX, HINFP, HIP1, HLA-DQB1, HLA-E, HNRNPLL, HPCAL1,
HSDL2, HSP90B1, HSPA1B, IDH3A, IFNGR1, IFT43, IQCE, IQCN, IRAK2, JAG1, JUN, KBTBD8, KCTD21, KLHL25, KLHL26, LBH, LLNLF-187D8.1, LPCAT3, LRRC25, LRRC32, LTA4H, LTBP2, MAFF, MAN1C1, MAP1A,
MAP2K3, MAPK8, MAPK8IP1, MARCKSL1, MAST3, MED19, MLEC, MPC1, MPV17L2, MVD, MVK, MXD1, NATD1, NCKAP1, NCKAP5L, NLRC4, NLRP7, NOSIP, NOVA2, NPC2, NPHP4, NPTN, NXF1, ONECUT2, ORMDL2,
PCYOX1, PDE4DIP, PER1, PEX16, PEX3, PITHD1, PLEKHB2, PLEKHO2, PMEPA1, PNKD, PNP, PPARD, PPP1R16A, PRKACA, PRKCB, PRXL2B, PTPN12, RAB11FIP1, RAB24, RBBP5, RFX2, RGL1, RGS2, RNASET2, RNF11,
RNF24, RP11-309L24.4, RRAGD, RRAS2, RSPH1, RYBP, SATB1, SAXO2, SERPINB9, SERPINI1, SLC25A29, SLC25A30, SLC25A44, SLC31A1, SLC38A12, SMIM14, SNN, SNX29, SPIRE2, SSTR3, ST8SIA1, STAT3, STOM, STOML1, STX3,
STXBP1, SUFU, SUN1, SYAP1, SYNJ1, SYP, TBC1D2, TCF7, TCFL5, TCTN3, TDRD7, TECPR2, TECR, TENT5C, THEMIS2, TM2D2, TMEM170B, TMEM205, TMEM81, TNFSF9, TNXB, TOM1L2, TOR1AIP2, TPMT, TPP1,
TPPP, TRAFD1, TRIM25, TRIM44, TRIP10, TTYH3, TULP3, TYW1B, ULK1, UNC119, USP44, VAMP1, VAMP3, VASH2, VAT1, VCL, VPS26A, VSIG2, VSIR, WFS1, WHRN, YPEL2, ZCCHC14, ZNF385A, ZNF791

Down-regulated or lower (250):
AARS1, ADNP, AGO4, AGPAT3, ALDH5A1, ANK1, ANO6, APOL6, ARAF, ARHGAP30, ARHGAP9, ARID1B, ARID2, ARL15, ARSB, ATF5, B4GALT3, BAZ1A, BCL7A, BCOR, BEND3, BEST3, BIRC3, BLK, BLTP3A,
BMP3, BRD1, BRPF3, BTN3A2, C3orf52, CABLES1, CARMIL2, CARS1, CASD1, CCPG1, CDK13, CEBPG, CERK, CERS2, CHMP7, CHST15, CKAP4, CLEC2D, COBLL1, CPSF2, CRYBG1, CSF2RB, CTB-133G6.1, CTD-2207O23.3, CTPS1,
CUL1, CYTIP, DCTD, DENND1A, DENND2D, DEPDC1, DIS3L, DOCK10, DOCK8, DOK3, DTX1, DYRK1A, E2F5, E2F8, ECPAS, EDEM1, EHMT1, EIF2AK3, ELF1, EPC1, EPC2, ERBIN, ESRP1, EVI2B, EXOC4,
FAM111B, FAM167A, FAM78A, FBXW4, FERMT3, FGD3, FLI1, FNDC3A, GAB1, GALNT7, GASK1B, GCSAM, GRPEL2, GSR, GTF2A1, GTF2I, HCFC1, HCLS1, HDAC7, HECTD1, HIPK3, HNRNPA1P70, HPS4, HRK, IBTK,
IFNAR1, IFNGR2, IGF2BP1, IGKV5-2, IKBKE, IKZF3, IL16, INHBE, INPPL1, INTS10, INTS6, IRAG2, IRS1, ITGA4, ITGAL, JADE1, JADE2, JMJD1C, KAT5, KAT6B, KCNQ5, KEAP1, KIF5B, KLHL42, KLHL6,
KLRK1, LARS2, LAT2, LMO2, LNPEP, LONRF1, LRATD2, LRRC8D, MAP3K5, MBD4, MCPH1, MDC1, MDM2, MFSD6, MGAT3, MGAT4B, MIA2, MID1IP1, MOB3A, MRPS35, MSN, MTA3, MTHFD1L, MTMR1, MTMR2,
MYC, MZB1, NBN, NELFCD, NFE2L1, NFE2L2, NFKB1, NLRC3, NSMAF, NUGGC, NUP50, OGFRL1, P2RX5, PARP8, PATZ1, PCNT, PGGT1B, PHF19, PIK3IP1, PITPNM2, PLEKHG1, PLEKHM2, POGK, PPP2R3C, PPP3CC,
PPP4R3A, PRDM10, PRDM15, PSD4, PTK2B, PTPN7, PTPN9, RAB3GAP1, RASGRP3, RBM23, RCSD1, RFTN1, RFX7, RHOH, ROCK1P1, RRM2, RUBCNL, S1PR2, SASH3, SCIMP, SENP6, SEPHS1, SETD7, SH3TC1, SHISA5,
SLC35D1, SLC6A9, SLC7A1, SMG5, SNTB1, SRI, SRRD, SRSF4, ST14, STAG1, STAT6, STK39, STOX2, STS, SYNE1, TASOR, TCF12, TIFA, TIMCC, TMEM101, TMEM131L, TMEM268, TMEM38A, TMPO, TMX4,
TNRC18, TRAF5, TRIB3, TSEN15, TTC7A, TTC9, TUBA1B, TXNDC15, U2AF2, UBTF, UNC13C, USP13, USP7, VWC2, WARS1, WASF3, ZAP70, ZC3H4, ZCCHC3, ZDHHC2, ZFX, ZMYND8, ZNF282, ZNF592, ZNF76

Gene set: Wdr5 Recruits Cohort Onset GSE126207 1
Study: GSE126207
